# Clopidogrel_NCI-H1573

Organism: Homo sapiens
Source: Harmonizome dataset Tahoe Therapeutics Tahoe 100M Perturbation Atlas
Set type: drug perturbation
Association: gene-drug perturbation associations by differential expression of gene following drug perturbation
Measurement: gene expression by RNA-seq

Clopidogrel perturbation in NCI-H1573 cell line (Tahoe Therapeutics)

Increased expression (100):
EGFR, TXNRD1, SOD2, GPRC5A, ERO1A, ASPH, RPS3, LMO7, GCLC, LDHA, LAMC2, SLTM, USP34, TMTC2, LAMB3, TES, MCL1, TBC1D22A, BIRC6, ANXA2, CAMTA1, PPFIA1, PGK1, SMG1, PKM,
PATJ, SRRM2, CYP24A1, ERRFI1, HDLBP, RICTOR, PTPRM, TPT1, ANKRD10, ATP1B1, MKI67, CAV1, PPP6R3, HERC4, BNIP3L, ARL6IP1, TOP1, FAM13A, RABGEF1, NGLY1, MT2A, DSPP, DOCK5, ZBTB20, CPE,
RPS24, SEC31A, PRRC2C, EIF4A2, BRWD1, HNRNPU, SLC38A1, LRBA, THSD4, EIF1, AKAP13, SPAG9, PABPC1, PCBP2, SEPTIN2, MCTP1, DSCAM, RPS8, TMSB10, CANX, DYNC1H1, ZC3H11A, RPL37A, SHANK2, CSDE1,
CTNNA1, RSF1, PJA2, ARHGAP32, SAMD4A, CTTN, ENSA, GNPDA1, AGAP1, CD55, MYOF, SLC9D1, RAPGEF2, LRRFIP1, DNAJC3, KANSL1, MYH9, OGA, TMF1, ANKHD1, ANKRD17, ARGLU1, SCEL, CXCL8, UBC

Decreased expression (100):
GAPDH, FTH1, LOC112694756, ANKRD37, NFKB1, EGR1, RAP1B, SEC61G, HSP90B1, PDE8A, P4HB, IFI44L, HSPD1, NR1D1, IFI6, GRAMD1B, CDK2AP2, IER3, DTNA, HILPDA, KYNU, HLA-B, ASTN2, RPS15, ABTB2,
POLR2A, CLOCK, IFI44, NT5E, ADAM28, PLS1, RPL38, PER1, FN1, H2BC21, RNASEH2A, MX1, WSB1, NDUFV2, CCND1, RNF24, FOSB, HS6ST3, FOXO3, CDKN2A, BRD2, NPTX1, ATF4, EPS8, IFI16,
IMMP2L, IGF2, DPYD, DNAJC1, VIM, C3orf52, WAC, PPDPF, VAV3, HSPB1, RAB21, PHYKPL, LOC102724023, RBCK1, PALLD, EDIL3, GALNT6, AREG, CABIN1, BASP1, RPL21, ARL4C, KXD1, HMGB1, KCNK1,
AKAP12, CNOT3, WTAP, GRAMD2B, COLEC11, UBL4A, PNRC1, IFIT3, HERC6, PML, KHDRBS3, MFHAS1, XAF1, DDX60L, DGKH, MFSD6, ARRDC4, TRIM28, TMC6, SMIM30, ADORA2A, CNNM4, HSPA8, MPP2, BCR
